Set: LGALS1
Species: Homo sapiens
Database: Harmonizome dataset LINCS L1000 CMAP CRISPR Knockout Consensus Signatures
Description: lectin, galactoside-binding, soluble, 1. The galectins are a family of beta-galactoside-binding proteins implicated in modulating cell-cell and cell-matrix interactions. This gene product may act as an autocrine negative growth factor that regulates cell proliferation. [provided by RefSeq, Jul 2008] (NCBI Entrez Gene Database, 3956)
Link: https://ncbi.nlm.nih.gov/gene/3956
Set type: gene perturbation
Association: gene-gene associations by differential expression of gene A following perturbation of gene B
Measurement: gene expression by L1000 assay

Increased expression (249):
MAGEA3, IGFBP5, TSPAN7, DHRS2, SCGB2A1, ID1, NIT1, PEG3, MT1E, TAGLN, ADAMDEC1, PLA2G2A, SCGB1D2, ID3, MAGEA12, OLFM4, THAP11, CPE, C7, EIF4G1, CD14, SLC16A1, RESF1, MAFB, FCGBP,
C3, GNA11, SLPI, PCNA, MMP9, RDX, POSTN, G0S2, HOXB6, KIF1B, SFRP1, ST6GALNAC2, ADAM10, MS4A4A, H2AX, ANXA3, ENO2, CBS, IARS2, CDC20, RTN3, NCAM1, LMNB1, ZW10, DLAT,
PRDX2, ANPEP, ADH1B, HACD3, BST2, DMD, PCLAF, ADIPOQ, KIF5C, GABRE, TENT4A, NOP56, C1QA, SPTAN1, WT1, MPZL2, FDX1, LEF1, IRS1, AOC3, ADH1C, GOLM1, PLIN1, KCTD12, ANP32A,
DEFA4, IQGAP2, SLC35E2B, RARRES2, CTSZ, SEMA3C, CD163, PSRC1, S100A4, CEACAM8, LTF, CDS1, CTSG, GAS1, C14orf132, FKBP5, RAD51C, CPVL, MT1M, PFKL, VSIG4, KLF9, ZCCHC14, CBX1, NBPF10,
ANKRD10, FOXF1, TMT1A, FBXO21, CAPN1, CDC42, ZWINT, ADARB1, GCG, NCAPD3, DDR2, SULT1A1, CA2, APMAP, FLNA, ALDH3A2, SLBP, ABCA8, DNAJC3, MT1X, ANKS1A, EPB41L4B, SPARCL1, ADIRF, ZNF232,
SPRY1, SLC26A2, SULT1A2, SIDT2, FOXO4, PRKAR2B, CROCCP2, MT1G, TFDP1, SORT1, STAB1, MAVS, COL6A1, MT1F, TENM4, DMXL2, PDE2A, MMP8, HS2ST1, PDE3B, PTS, APOA2, EDNRA, SORBS1, RPS6KA5,
LGALS3BP, NBL1, CDKN2C, AHCYL1, PLXNB1, SERPINA1, CHN2, TACC1, LRRC17, TMEM230, SEMA3G, C1QB, CD74, UGT2B17, USP22, CHD7, CXCL9, XK, ACACB, SST, GATA2, AXIN1, SLC24A3, RARRES1, ACTG2,
CD164, ICMT, ENOPH1, SAP30, KMT5A, PCP4, PEA15, CD44, FAIM, ARCN1, NFATC2IP, PFN2, NR2F1, KLHL23, IGF1, SNX5, RRBP1, PAXBP1, XIC, PNN, C11orf71, NTAN1, CD177, CAV1, MEIS1,
CAB39, MRTFB, ISL1, DDHD2, SGCB, LCP1, ESF1, FUCA1, FHL1, KEAP1, CDK11A, GCH1, H1-0, RHOBTB3, ATP1B3, CD70, C3AR1, MUC16, UBR7, TNS2, ATP1A1, PLS1, GLUL, FABP4, LDHA,
NFE2L2, GOLGA8A, CHKB, RPS6KB1, ACTN1, EHF, MT1H, SC5D, NUP50, TRIP13, NADK, MPPED2, TPD52L2, AEBP1, NUCKS1, GRAMD2B, KANK2, SCPEP1, GUCA2A, ADIPOR2, TLN1, MSL1, S100A8, SCNN1A

Decreased expression (250):
GAPDH CHAC1 PPBP PDZK1IP1 KDM3A ISG20 PF4 BAG3 BIN1 BEX3 SELE RPS4Y1 TUBB2A ABLIM1 RAI14 TNFSF10 TXNDC9 FGFR1 AHNAK2 SDC1 MME MSRA RELB SNCA SERPINB6
GRB7 CDKN1A FKBP11 DKK1 YPEL5 RCAN1 NEBL TRIM16 PPP1R3C IER5 SULT1C2 HOPX SERPINI1 MFAP2 SERPINB9 H2AC6 STAT4 TUBB6 GPC4 PTGDS TCEAL9 DNAJC12 CSRP2 SPON2 CEMIP
TARP TESC COG2 RHOB CXCL5 SLC17A3 PTN MMP10 CEP15 CX3CR1 CXCL14 HSPA6 CRYM TRIM22 LAMP3 RPL36 HDAC9 IFI6 GSPT2 CD52 COL21A1 EIF1AY DACH1 BAX GUCY1A1
MUC5B PTPRK AMACR CXCL2 MYBPC1 EEF1A2 BPHL GNLY IFI27 DRAM1 H2BC12 GPRC5A GALNT11 DUSP5 NIBAN1 BEX4 POPDC3 CREB3L1 SPINK2 DPP4 IRF7 ATP5MC2 RFNG YBX3 S100A11
DEPP1 NDRG1 ARMCX1 SFN RPS17 NRIP3 KCNJ16 TM4SF1 CALML5 DNAJB9 LMO3 EEF1D HSPA1A NEDD9 SNAP25 PTK6 QPCT RABAC1 TNFAIP6 CYB5A LACTB2 TTC39A MX1 MAL CD55
RIOK3 AQP3 SPOCK1 KDM5D IFIT3 RAB32 SLC34A2 HMGCS1 IFT20 SYT1 LBH CA12 TUFT1 FMO1 CALML3 PLA2G4C PIK3IP1 BHMT MRPS2 TAGLN2 ANXA4 VEGFA SERTAD2 PELI1 UPP1
CTSW SFTPA2 PPP1R15A CRCT1 IL13RA2 ITGA3 FOS DAB2 PTHLH SRC ROBO1 FBN2 SMAD3 OAS2 AGTR1 CSF2RB MAFF MUC5AC IFIH1 CYB5R2 LGMN POLDIP2 RBPMS ALDH2 FAM50B
RAB11FIP2 RPS27L PAEP HS1BP3 FXR1 FSCN1 PRUNE2 CLDN10 TPD52L1 PHF11 OFD1 TYRP1 PLAAT3 SERPINB4 KLRF1 RGS20 SEMA5A CYP24A1 SLC16A4 TNS3 IMPACT ARPP21 PPP2R3A UBB RHOBTB1
CALB1 LGALS9 PSG5 FGG COL2A1 GTPBP8 CRYAB TSPO CREB5 CPA3 GADD45A SP110 RFC2 TAF7 TM4SF4 NPC1 COX16 KCNS3 S100A7 PRODH SERPINB1 EIF3D TCIM EGR1 USH1C
FGF1 HAL LTB JUNB ZNF395 ACVR1 COL11A1 PADI3 PUF60 ITGAV CCDC28A AKR1C3 PLSCR3 DDIT3 ATP10D DYNC2LI1 GSTP1 LY75 ATP6V1G1 MVP VAV3 RAMP1 HLA-F-AS1 FZD2 CXCR2
